# NR2F2 KO MOUSE GSE46496 CREEDSID GENE 2412 DOWN

Organism: Mus musculus (genes given as human orthologs)
Source: ChEA3 benchmark signatures
Content: genes that go down after a single transcription factor is knocked out, knocked down or overexpressed (GEO study)

Genes (257):
ABHD4, ACKR3, ACTG1, ADM, ALB, ALDH1B1, ALPK2, AMFR, ANTXR2, APOC1, APPL2, AQP1, ARL5A, ARMCX3, ATP2A2, ATP6V0C, C3, CALM2, CAV1, CAVIN2, CCT5, CCT7, CD9, CDV3, CHORDC1,
CLU, CMYA5, CNN1, CNTF, COBLL1, CPNE5, CRIP1, CRYAB, CSRP2, CSRP3, CST9, CYP2E1, DBI, DEK, DKK3, DMKN, DNAJA1, DNAJB9, DSG2, EEF1A1, EFEMP1, EHBP1, EIF1, EIF1B, EIF5,
ELOVL5, EMCN, ENTPD4, EPAS1, EPHA4, ERO1A, F2R, FAU, FGF12, FHL1, FKBP9, FNDC3B, FNDC5, FXYD3, GAS1, GDI2, GLTP, GOLGA4, GOLM1, GPC1, GPM6A, GPX3, GSN, GUCY1A1, H19,
HAMP, HERPUD1, HINT1, HOMER1, HSP90AA1, HSP90AB1, HSP90B1, HSPA1B, HSPA5, HSPA8, HSPB1, ID1, ID3, IGF2, IGFBP5, IGFBP6, IL5, IMMP1L, INPPL1, IRAG1, IRS1, ITM2A, ITM2B, JTB, KCNJ5,
KDELR2, KRT7, LAD1, LAPTM4B, LMNTD1, LPIN1, LRRN4, LYVE1, MAGED1, MAP1LC3A, MGST1, MLANA, MLF1, MORF4L2, MRPS6, MTUS2, MYBPHL, MYL1, MYL4, MYL6, MYL7, MYL9, MYLIP, NCKAP1, NDEL1,
NOS3, NPPA, NPTN, NTSR2, NUDT4, NUDT8, OAT, OAZ1, OLFM1, P4HB, PAM, PBXIP1, PCP4L1, PDK4, PDLIM4, PEG3, PGAM2, PGRMC1, PKP4, PLA2G7, PLAGL1, PNPLA8, POSTN, PPIA, PPM1K,
PRNP, PSD3, PSENEN, PTGES3, PTTG1, PTTG1IP, PXDC1, RAB2A, RAMP2, RARRES2, RASL11B, RBBP7, RBM20, RBP4, RCAN2, RDX, RHOBTB1, RHOQ, RNASE4, RP9, RPL10, RPL13, RPL14, RPL17, RPL18A,
RPL23, RPL26, RPL27A, RPL3, RPL34, RPL35A, RPL37A, RPL38, RPL4, RPL7, RPL7A, RPL8, RPL9, RPLP2, RPN1, RPS10, RPS14, RPS17, RPS19, RPS21, RPS23, RPS25, RPS27A, RPS28, RPS3,
RPS5, RPS8, RRAD, RYR2, S100A10, S100A6, SDS, SEC23A, SELENBP1, SELENOK, SELENOS, SERPINE2, SERPINH1, SERTAD4, SLC39A8, SLC47A1, SLC7A7, SLN, SMARCD3, SMPX, SNX3, SOX18, SRL, STARD10, SYNPO2L,
SYTL2, TBC1D4, TBX5, TCEAL8, TCEAL9, TEK, TGM2, TJP1, TMA7, TMEM163, TMEM176B, TMEM86A, TMEM98, TMOD1, TMTC1, TMX4, TNNC1, TPM2, TPPP3, TRIM63, TTR, TUBA1B, UAP1, UNC45B, UPK3B,
USO1, VIM, VLDLR, XBP1, YPEL2, YWHAH, ZFP36L1
